# AF-23-RM26_10uM

Organism: Homo sapiens
Source: Harmonizome dataset NIBR DRUG-seq U2OS MoA Box Gene Expression Profiles
Set type: drug perturbation
Association: gene-drug perturbation associations by differential expression of gene following drug perturbation
Measurement: gene expression by RNA-seq

Dose=10uM, 2-[(1-Oxido-4-pyridyl)methyl]amino-N-[3-(trifluoromethyl)phenyl]benzamide, Angiogenesis Inhibitors;VEGFR Inhibitors targeting KDR (Novartis, 22057734)

Increased expression (5):
- PPDPF (pancreatic progenitor cell differentiation and proliferation factor)
- RPS28 (ribosomal protein S28)
- DCXR (dicarbonyl and L-xylulose reductase)
- HSPB1 (heat shock protein family B (small) member 1)
- CDC20 (cell division cycle 20)

Decreased expression (4):
- MYEOV (myeloma overexpressed)
- RRS1 (regulator of ribosome synthesis 1)
- SDCBP (syndecan binding protein)
- PYGL (glycogen phosphorylase L)

Link: https://pubchem.ncbi.nlm.nih.gov/compound/22057734
